Mitoxantrone (dihydrochloride)_RKO
Homo sapiens, Harmonizome dataset Tahoe Therapeutics Tahoe 100M Perturbation Atlas

Mitoxantrone (dihydrochloride) perturbation in RKO cell line (Tahoe Therapeutics)

Set type: drug perturbation
Association: gene-drug perturbation associations by differential expression of gene following drug perturbation
Measurement: gene expression by RNA-seq

Increased expression (100):
NAV3 SEMA3A DLC1 HDAC9 FRMD6 ZNF438 PBX3 FRMD4A ARHGAP22 JMJD1C EXT1 SAMD4A NABP1 ABL2 INTS6 MAPKAP1 HERC4 ZEB1 HMGA2 IMMP2L DGKI HSPA5 SIPA1L1 EEF2 RAD51B
ELL2 NAV2 BNC2 ZSWIM6 LPP PHC2 ASAP2 HSP90B1 ERC1 ARHGEF28 SGMS2 GBE1 PPP1R15A MCTP1 ASAP1 VPS13B RCOR1 SMURF2 IQCJ-SCHIP1 SETX FNIP1 RPL4 EXOC4 FNDC3B SRRM2
PTPRG AGO2 TAS2R14 RAB7A PITPNC1 GPATCH2L EIF4G3 HIVEP2 TPM4 PCNX4 SLC4A7 ITPR2 ZCCHC7 AKAP13 CUX1 TENM3 EFNB2 ALCAM VEPH1 VMP1 AK1 AGAP1 ARIH1 SQSTM1 RFX3
STAU2 ASH1L IARS1 SND1 SEC31A EIF3A CARD16 FHIT CTBP2 OSBPL8 CMSS1 CCDC91 CUTC CORO1C EFL1 SUPT3H NFKB1 ANTXR2 ANKRD17 ERBIN ANO6 CFAP299 RPL13A CSTF3 PHF3

Decreased expression (100):
- ACTG1 (actin gamma 1)
- ITGB1 (integrin subunit beta 1)
- GAPDH (glyceraldehyde-3-phosphate dehydrogenase)
- SERPINE1 (serpin family E member 1)
- MT2A (metallothionein 2A)
- TPT1 (tumor protein, translationally-controlled 1)
- RPS19 (ribosomal protein S19)
- RPS21 (ribosomal protein S21)
- B2M (beta-2-microglobulin)
- MDM2 (MDM2 proto-oncogene)
- RPS2 (ribosomal protein S2)
- POTEF (POTE ankyrin domain family member F)
- STC1 (stanniocalcin 1)
- RPLP0 (ribosomal protein lateral stalk subunit P0)
- TAF1D (TATA-box binding protein associated factor, RNA polymerase I subunit D)
- RAD21 (RAD21 cohesin complex component)
- RBM39 (RNA binding motif protein 39)
- TNFRSF10D (TNF receptor superfamily member 10d)
- UBA6 (ubiquitin like modifier activating enzyme 6)
- WSB1 (WD repeat and SOCS box containing 1)
- RPL7 (ribosomal protein L7)
- RPS6 (ribosomal protein S6)
- STAT1 (signal transducer and activator of transcription 1)
- RPL34 (ribosomal protein L34)
- S100A9 (S100 calcium binding protein A9)
- HLA-C (major histocompatibility complex, class I, C)
- UBR5 (ubiquitin protein ligase E3 component n-recognin 5)
- TIMP1 (TIMP metallopeptidase inhibitor 1)
- RPL26 (ribosomal protein L26)
- XPO1 (exportin 1)
- RPL12 (ribosomal protein L12)
- DDX5 (DEAD-box helicase 5)
- RLF (RLF zinc finger)
- S100A6 (S100 calcium binding protein A6)
- RRM2B (ribonucleotide reductase regulatory TP53 inducible subunit M2B)
- KDM3A (lysine demethylase 3A)
- ARHGAP21 (Rho GTPase activating protein 21)
- LOC112694756 (uncharaterized LOC112694756)
- NDRG1 (N-myc downstream regulated 1)
- CDK17 (cyclin dependent kinase 17)
- HLA-B (major histocompatibility complex, class I, B)
- PTMA (prothymosin alpha)
- RPL30 (ribosomal protein L30)
- PRRC2C (proline rich coiled-coil 2C)
- PFN1 (profilin 1)
- S100A2 (S100 calcium binding protein A2)
- RPLP1 (ribosomal protein lateral stalk subunit P1)
- CD68 (CD68 molecule)
- WDR43 (WD repeat domain 43)
- UBC (ubiquitin C)
- XPC (XPC complex subunit, DNA damage recognition and repair factor)
- RPS24 (ribosomal protein S24)
- ACTR3 (actin related protein 3)
- MATR3 (matrin 3)
- OGA (O-GlcNAcase)
- RPS4X (ribosomal protein S4 X-linked)
- CALM2 (calmodulin 2)
- CCND2 (cyclin D2)
- RPL17-C18orf32 (RPL17-C18orf32 readthrough)
- RPL18 (ribosomal protein L18)
- G0S2 (G0/G1 switch 2)
- RAB6A (RAB6A, member RAS oncogene family)
- NFKBIZ (NFKB inhibitor zeta)
- FTL (ferritin light chain)
- RPL23 (ribosomal protein L23)
- ZFP36L1 (ZFP36 like 1 zinc finger CCCH-type)
- PRPF40A (pre-mRNA processing factor 40A)
- NUP54 (nucleoporin 54)
- RPL9 (ribosomal protein L9)
- EIF4G2 (eukaryotic translation initiation factor 4 gamma 2)
- RNF24 (ring finger protein 24)
- ZNF37A (zinc finger protein 37A)
- RPS5 (ribosomal protein S5)
- HSP90AA1 (heat shock protein 90 alpha family class A member 1)
- PABPN1 (poly(A) binding protein nuclear 1)
- RPL8 (ribosomal protein L8)
- CELF1 (CUGBP Elav-like family member 1)
- ADAM17 (ADAM metallopeptidase domain 17)
- TRAM1 (translocation associated membrane protein 1)
- CSNK1E (casein kinase 1 epsilon)
- RBPJ (recombination signal binding protein for immunoglobulin kappa J region)
- BCL2L1 (BCL2 like 1)
- MYL12A (myosin light chain 12A)
- DSG2 (desmoglein 2)
- S100A10 (S100 calcium binding protein A10)
- NAMPT (nicotinamide phosphoribosyltransferase)
- KDSR (3-ketodihydrosphingosine reductase)
- NEMF (nuclear export mediator factor)
- CAPN2 (calpain 2)
- NUP58 (nucleoporin 58)
- KAT6A (lysine acetyltransferase 6A)
- MX1 (MX dynamin like GTPase 1)
- UBE2D2 (ubiquitin conjugating enzyme E2 D2)
- RPL36 (ribosomal protein L36)
- FOSL1 (FOS like 1, AP-1 transcription factor subunit)
- ADAR (adenosine deaminase RNA specific)
- HSPA4L (heat shock protein family A (Hsp70) member 4 like)
- BBX (BBX high mobility group box domain containing)
- MIER1 (MIER1 transcriptional regulator)
- RPL32 (ribosomal protein L32)
